A549 TRAMETINIB 10UM 24H
Homo sapiens, Enrichr library Sciplex Drug Perturbation Signatures 2025

Set type: genes differentially expressed after treatment with a drug or compound
Resource: https://jaspar.elixir.no/

Up-regulated or higher (499):
AAK1, ABCC1, ABCC4, ABCD3, ABHD12, ABHD2, ABHD3, ABL2, ABLIM1, ABTB2, ACBD6, ACTN4, ACTR10, ACYP2, ADAM17, ADCY9, ADRA1B, AFF1, AFF4, AGAP1, AGPAT2, AHNAK, AHNAK2, AKAP12, AKAP13,
AKAP9, ALCAM, ALDH1A1, ALDH3B1, ALPK2, AMOTL1, ANKRD27, ANKRD29, ANKS1B, ANXA1, ANXA11, ANXA2, ANXA4, ANXA8L1, AOPEP, AP1S3, ARHGAP17, ARHGAP21, ARHGAP24, ARHGAP5, ARHGEF10L, ARHGEF3, ARL15, ARL2, ARRB1,
ASCC1, ATF7IP2, ATP2A2, ATP2B4, ATP6V1C1, ATP8B1, ATP9A, ATRX, ATXN2, AUTS2, B4GALT1, B4GALT5, BASP1, BAZ2B, BCAR3, BCAS1, BCAT2, BICDL1, BLVRB, BMPR2, BNC2, C5AR1, CA12, CABLES1, CACNB4,
CADM1, CADM2, CADPS2, CALD1, CAMK1D, CAMK2D, CAMSAP2, CAPN2, CAPRIN1, CASK, CASP8, CASTOR2, CAV1, CAVIN1, CBFA2T2, CCDC80, CD38, CDA, CDC42BPB, CDHR3, CDK6, CEBPZ, CELSR2, CEMIP2, CEP112,
CEP162, CFDP1, CHD9, CHFR, CHORDC1, CLIP1, CLIP2, CLMN, CMPK1, CMTM8, CNTN1, COL4A3, COL4A4, CORO2A, CP, CTIF, CTNNA1, CTSD, CXCL5, CYP3A5, CYP4F3, CYTH3, DAG1, DAPK1, DCBLD2,
DCDC2, DCP1A, DENND11, DENND1B, DENND4C, DENND5A, DGKD, DHRS3, DIAPH2, DICER1, DLGAP4, DNAAF9, DOCK8, DRC8, DSCAM, DSTN, DTD1, DYM, DYNC1H1, EBF1, EEA1, EEIG1, EGFL7, EIF4B, EIF4G3,
ELF3, ELOF1, ELOVL1, EPB41, EPB41L4A, ERICH1, ERN1, ESYT2, EXOC6B, EZR, FA2H, FAM135A, FAM174B, FAM222B, FBN2, FBXL20, FBXL7, FBXO32, FBXO36, FBXW11, FDFT1, FGB, FGD4, FGD6, FGG,
FKTN, FLNB, FLVCR1, FMN1, FOXN2, FOXP1, FRK, FRMD5, FSTL3, FSTL5, FUT8, GALM, GBE1, GCNT2, GFOD2, GIPC1, GLIS3, GLYAT, GOLGA2, GOLPH3L, GPC6, GPRC5A, GPRC5B, GRB2, GTF2IRD1,
HAVCR1, HDAC3, HDAC5, HEATR5A, HERC1, HERC4, HIPK3, HIVEP3, HKDC1, HMOX1, HNF1A, HNRNPLL, HOOK3, HPGD, HS1BP3, HSD17B14, HSD17B3, HSPB1, HUWE1, IGF1R, IGF2BP3, IL1R1, IL6R, IMMP2L, INO80D,
INSR, ITCH, JAK1, KANSL1L, KIF13A, KIF21A, KLF7, KLHL5, KMT2C, KRT18, KRT7, KRT8, KSR1, LACTB2, LAMA4, LAMB3, LASP1, LATS1, LDAH, LDLRAD4, LGSN, LHFPL2, LLGL2, LMNA, LMNB2,
LMO7, LPIN1, LRRC23, LTBP1, LURAP1L, MACF1, MAP3K2, MAP3K20, MAP3K21, MAP4, MAP4K3, MAP7, MAPK6, MAVS, MB21D2, MBD5, MBNL1, MCU, MED15, MEGF9, MELTF, MFSD11, MGST1, MICAL3, MICU1,
MINDY2, MKNK2, MLLT3, MLPH, MLXIP, MMP24, MPRIP, MRTFA, MTA3, MTCL2, MUSK, MVP, MYH9, MYLK, MYO18A, MYOF, NAV2, NBEAL1, NCK2, NCKAP5, NCOA1, NEBL, NFIB, NINL, NPC1,
NPEPPS, NR3C1, NR5A2, NRAS, NSRP1, NT5C2, NTS, NUMB, OPHN1, OSBPL9, P2RX4, PACS1, PALLD, PARD3, PARD3B, PARD6B, PATJ, PAWR, PBX1, PCDH9, PCMTD1, PCNX2, PDE3A, PDGFD, PDLIM1,
PDZD8, PELI1, PELI2, PHLPP1, PICALM, PIK3CB, PIP4K2A, PKD1L2, PLAAT3, PLCD3, PLCE1, PLCH1, PLPP1, POTEF, PPM1B, PRICKLE1, PRKAG2, PRKN, PTGR1, PTK2B, PTP4A1, PTPN14, PTPRF, PTPRJ, PTPRK,
PUM1, PXDN, RAB10, RAB40B, RABGAP1L, RAPGEF1, RARB, RARRES1, RASEF, RASGRP3, RASSF6, RB1CC1, RBM20, RBM25, RBM47, RBPMS, RCOR1, RDX, RFX3, RHOT1, RIOK3, RNF13, RNF213, RNF215, ROCK2,
RPL12, RPL7A, RPS5, RPS6, RPS9, RUSC2, S100A10, SAMD4A, SANBR, SCARB1, SCD, SCN9A, SCYL1, SEC63, SEMA3C, SEMA4G, SERPINE1, SERTAD2, SESTD1, SETD2, SFTPA2, SGCE, SH3KBP1, SIK3, SIL1,
SKAP2, SLC11A2, SLC17A5, SLC22A3, SLC25A43, SLC2A3, SLC35D2, SLC41A2, SLC44A1, SLC45A4, SLC7A5, SLC7A6, SLMAP, SLTM, SMIM14, SNTB1, SNX14, SNX19, SNX27, SOS1, SPAG9, SPATA17, SPATS2L, SPIRE1, SPOP,
SREBF2, SRGAP1, SSBP2, SSH2, STAT3, STAT6, STAU2, STK38, STOM, STRN3, STXBP1, SYNE2, SYNJ2, SYNJ2BP, SYNPO, SYT1, SYTL2, TAGLN2, TAOK3, TBC1D5, TBK1, TCP11L1, TGFB2, TIMP2, TJP1,
TKT, TMCC1, TMEM117, TMEM41B, TMEM65, TMOD3, TNS3, TOP6BL, TOR1AIP2, TP63, TRAM1, TRAM2, TRAPPC9, TRIM44, TRIP4, TSKU, TTC7A, TXNDC11, TXNRD1, UACA, UBAP1, UBAP2, UBE2E1, UBE2H, UBTD2,
UBTF, UBXN4, UGCG, UIMC1, ULK1, UNC13B, USO1, USP34, USP54, USP9X, VAT1, VAV3, VMP1, VPS35, VPS41, WIPF1, YWHAZ, ZBTB20, ZFHX3, ZKSCAN1, ZNF609, ZNF827, ZNFX1, ZYG11B

Down-regulated or lower (500):
ABCC2 ABCC3 ABTB3 ACLY ACSL3 ACTG1 ADGRG6 AGO2 AGO3 AGR2 AK1 AKR1B10 AKR1C2 AKR1C3 AKT3 ALDH3A1 ANKIB1 ANKRD17 ANKRD44 ANLN ANTXR1 AP2B1 APP AQR ARB2A
ARHGAP18 ARHGAP26 ARHGEF28 ARID4B ARL4C ASH1L ASPH ASPM ATAD2 ATAD5 ATE1 ATP2B1 AVL9 AVPI1 B4GALT4 BABAM2 BAIAP2L1 BAZ1B BBX BCAS3 BCL2L1 BHLHE40 BICD1 BIRC6 BLTP2
BMPR1B BPTF BRCA1 BRWD3 BSG CACNA1D CACNA2D1 CALU CANX CCAR1 CCDC14 CCDC57 CCDC88A CCND1 CCND3 CCNI CCT4 CD44 CDC27 CDC42BPA CDK5RAP2 CDKAL1 CEACAM6 CENPF CENPP
CFAP44 CHCHD2 CHST11 CKAP4 CLASP1 CLASP2 CLDN2 CLU CMSS1 CNOT4 CNTNAP3B COPA COX8A CPEB4 CPLX2 CREBBP CSE1L CSGALNACT1 CTCF CTPS1 CUX1 CWC27 CYB5B CYP24A1 CYRIB
CYSTM1 DBF4B DDX56 DHDDS DIS3L2 DLGAP3 DNAJC22 DNM1 DOCK4 DOCK5 DPP8 DPP9 DTL DUSP16 DUSP4 EDN1 EEF1D EFNA5 EGLN1 EHBP1 EIF2S1 EIF4A1 EIF5B EML4 ENO1
EPAS1 EPHX1 EPN2 EPRS1 EPS8 ERC2 ERGIC1 ERRFI1 ETF1 ETNK1 EVA1C EVI5 EXOC6 EXT1 FAM107B FANCI FAT1 FBXO11 FCGBP FGFR1 FILIP1 FKBP5 FN1 FNDC3B FOSL1
FRMD3 FTH1 FTL FUS G3BP1 GABRB3 GALNT10 GALNT15 GAPDH GAREM1 GART GLG1 GLYR1 GMDS GNB1 GNG12 GNPDA1 GOLM1 GOLPH3 GPATCH8 GPCPD1 GRAMD1B GSR HDAC4 HDAC8
HERC2 HIP1 HIPK2 HLTF HNRNPA2B1 HNRNPD HNRNPU HNRNPUL1 HSD17B12 HSP90AA1 HSP90AB1 HSP90B1 HSPD1 IARS1 ICE2 IFT81 IGFBP4 IGSF11 IKBIP IMMT INTS8 IQGAP1 IQGAP2 IRS2 ITGA6
ITGB1 ITGB5 JUP KAT6B KCNT2 KDELR1 KIF13B KIF2A KIFC3 KMT2A KNTC1 KYNU LAMB1 LARP4B LDHA LDLR LGR4 LIMCH1 LIPH LOC112694756 LPGAT1 LPP LRIF1 LRP10 LRP5
LRP6 LRP8 LRPPRC LTBR LUC7L MAML3 MCMBP MED13L MESD MFHAS1 MIS18BP1 MKI67 MKLN1 MLLT6 MORC4 MORF4L2 MPG MPHOSPH9 MSH2 MTHFD1L MTUS1 MUC5AC MUC5B MYADM MYCBP2
MYEOV MYO10 MYO19 NAMPT NAP1L4 NCAPD2 NCEH1 NCOA3 NCOA7 NDC1 NECTIN2 NEDD9 NEO1 NF1 NFAT5 NHSL1 NOP58 NOSTRIN NPAS2 NPLOC4 NPRL3 NQO1 NRCAM NRF1 NRG1
NRP1 NSD1 NSD2 NSD3 NUCKS1 NUDC NUP107 NUP160 NUP93 NUP98 OPA3 OSMR P4HB PA2G4 PABPC1 PANK2 PAPPA PAQR5 PCSK7 PCYOX1 PDE10A PDE4B PDE4D PDE7B PDE8A
PDIA4 PDIA6 PDK4 PDLIM5 PFN1 PHACTR4 PHB2 PKM PKP4 PLA2G4A PLAUR PLD5 PLEKHA5 PMEPA1 POLA1 POLG2 POLR1A PON2 POU2F1 PPIB PPP4R3B PRAG1 PRC1 PRG2 PRKCA
PRKD2 PRKDC PROC PROCR PRR11 PRRC2C PSMD1 PSMF1 PTGS2 PTMA PTPN11 PTPN12 PTPRM QSER1 RABEPK RABGAP1 RACK1 RAD18 RAI1 RAI14 RBFOX3 RBL1 RBM39 RBMS1 REEP3
REPS1 RERE RFX2 RFX7 RGS17 RICTOR RNF145 RNF19A RORA RPH3AL RPL15 RPL23A RPL37A RPL6 RPLP0 RPRD2 RPS11 RPS16 RPS19 RPS3 RPS6KA3 RRBP1 SBF2 SCAF8 SENP6
SEPTIN9 SETBP1 SETX SEZ6L2 SH3D19 SH3PXD2A SH3RF1 SHANK2 SHLD1 SIPA1L3 SLC12A2 SLC1A5 SLC23A1 SLC25A21 SLC35B4 SLC35F3 SLC38A1 SLC38A2 SLC39A11 SLC3A2 SLC7A11 SLC9A8 SLCO3A1 SMAD2 SMAD6
SMC4 SMC5 SMCHD1 SMYD3 SNAP25 SND1 SNRNP200 SNRPD2 SON SPATS2 SPIDR SPRED2 SQSTM1 SRFBP1 SRPK2 SRRM2 ST6GAL2 STK32B SVIL TACC1 TACC2 TAF1B TAF3 TBC1D14 TBC1D8
TCF7L2 TEAD1 TESC TFPI TGFBR2 TGOLN2 THADA THOC2 THSD4 THSD7A TLK1 TM4SF1 TMBIM6 TMED10 TMEM123 TMEM245 TMEM87A TMPO TMTC2 TNFRSF10B TNFRSF1A TNFSF15 TNPO1 TNRC18 TNRC6B
TOM1L1 TOP2A TPI1 TPM3 TPM4 TPR TPX2 TRIP12 TSEN2 TSPAN14 TUBB TUBD1 TUT4 TXN2 UBASH3B UBE2G1 UBE3C UBL4A UBR1 UBR4 UGDH UGGT1 UPF2 URI1 UTP20
VCAN VCL VPS72 VTI1A VWA8 WAC WDPCP WDR20 WDR43 WDR44 WDR62 WWOX XIAP XPO1 XRCC5 YME1L1 YWHAE ZBTB35 ZFAND3 ZMYM2 ZMYND8 ZNF146 ZNF518A ZNF638 ZRANB3
